# RSV_48Hour_22398282_GSE32138

Organism: Homo sapiens
Source: Harmonizome dataset GEO Signatures of Differentially Expressed Genes for Viral Infections
Set type: virus perturbation
Association: gene-virus associations by differential expression of gene following viral infection
Measurement: gene expression by microarray

Increased expression (300):
ISG20, PLAAT2, KRT37, H4C1, CSAG2, DNAJB11, MAGEA9, TAP1, WARS1, HLA-J, TNFSF13B, HLA-C, CXorf65, IFITM3, RSAD2, MX1, IFITM4P, IFI6, HLA-F, AIM2, DUSP6, IL7R, PSME2, CXCL9, MTMR11,
KRT12, CCL4, KRT31, LAMA2, PHF11, MYL12A, TOR1B, OPTN, SOD2, LEUTX, MYH7, KRTAP4-1, HLA-B, IL1R2, EIF4A1, CARD17P, IGLV6-57, H3C3, TENT5A, ISG15, RCAN1, ICAM1, IFIT2, BCL2A1, ACTG1,
DNAJC1, IFIT1, PGAM1, PDCD1LG2, LINC00158, LINC00304, FOSL1, GCH1, RFTN1, FAM219A, LAMA3, NMI, AREG, CRELD2, USP18, PANX1, SLC16A1, TRAF3IP3, C2orf78, H3-5, C1R, IFI35, IL13, BMAL2, GJB2,
DDX60L, KRT36, POU3F1, MMRN2, LOC100129447, PPP2R2A, PSMB7, RHBDF2, TNFAIP3, IL36RN, ZBED2, CASP1, DHX58, IFITM2, RAB43, CDH15, OVOL1, SEMA3B, IL32, LOC100130476, PSMB8, LRRC38, IL36G, ADAMTS1, SAMD9,
VSNL1, LOC100129291, HNF1A-AS1, LYG2, HLA-H, RNF114, ZFP36, OAS1, LMO2, TNFRSF10A, IL23A, ITGA6, METTL8, EMP3, B2M, NAV3, ZNF80, CXCL11, PRELID1, CLIC1, NFKBIZ, ADRB2, MFSD2A, NOP58, CSTB,
PDE4B, SOCS3, MALL, SQOR, NRG1, PTGIR, MYL12B, LOC148709, KRT6A, VEZT, ACTG1P4, IL18BP, TLNRD1, STAT1, RND1, DNAJB6, TMEM171, EREG, SCARB2, BIK, ZC3HAV1, CFLAR, KLF6, IL1A, MXD1,
RNF149, FAP, SLC25A28, KRT9, IFNB1, IL1RN, DCP1A, TUBB4A, OAS3, NOLC1, ACTN3, DTX3L, OR52K3P, JAK2, TBX15, H3C13, SYNE3, KRT35, MCUB, FUS, ETV7, RAP2C, HLA-A, BATF2, FOXN2,
MB21D2, LIF, FCRL4, DRAP1, KRT17, CACNA1I, SERPINB7, GCG, S100A11, LYAR, LGALS9C, SAMD9L, DHDH, ARL5B, POTEE, GARIN4, RIPK2, CDH16, CEACAM1, PLEK2, DUSP5, C3AR1, SPOCD1, TRIM15, NFKBIA,
ERRFI1, SERPINB1, KIF25, IFI27, MYC, CDV3, CR1, ROBO4, FRMD3, TMEM72, MYO16, PPEF2, WNT7A, MSX1, LSR, CLMP, HOXC9, KRT6C, EDN1, KLK10, PNP, PLSCR1, TUBB6, GPR132, IRF7,
MCL1, ACTB, PRDM11, DUSP1, MFSD12, ZFPM2, IDO2, MX2, BST2, OR8D1, FBXO6, PTGS2, CHEK2, CABP1, DDX52, MYEOV, THEMIS2, UBE2L6, IFI44, ELOVL7, PCBP1, FGF19, EHD1, IL36A, SEMA3D,
RNF213, ACTN1, GBP5, ANXA3, PML, C1orf52, CXorf38, CALD1, IRF9, TDG, TPD52L2, PPP1R15A, CPA6, PNPT1, TNF, PSMB2, ZUP1, DDX60, PSMA6, CDC42EP1, TNFRSF12A, JAM2, PARP15, TICAM1, SLC18B1,
APOL1, CHMP5, IL21, CLIC4, CD47, SSR3, MLKL, HOMER1, WTAP, TSPAN9, UTP6, TRPM3, PHLDA1, LINC00659, GLIPR1, XRN1, CASP7, IFNGR2, GBP4, GSTM5, AHCYL2, HLA-E, TTC39B, TOR1AIP1, RYR2

Decreased expression (300):
VPS28, TSTD3P, RNF130, POLA1, YDJC, SNX25, SOX21, ERGIC2, UBXN1, COA3, RPP21, REX1BD, COMTD1, ZFYVE19, ALG9, TTC39C, RANGRF, CHCHD5, RRM1, EIF1B, MRPL15, RNF216P1, ZNF524, MCRIP1, PRMT6,
TIGD2, SELENOH, RFC5, WIPI1, MRPS18B, GLRX5, NDUFS3, TCEAL1, NTMT1, AIP, B3GLCT, MRPL27, CNOT7, LAS1L, CRNDE, NUDT21, CISD3, TMEM186, GAN, CDPF1, ATPAF2, JTB, ANKRD16, TATDN3, COMMD3,
PRADC1, METTL23, C1orf35, MORF4, SERF1A, LAMTOR5, COPS6, HDDC3, RPS2P32, RNF26, THAP3, MRPL23, POLR2G, BIVM, FAM181B, PTRHD1, ACYP1, NDST2, ATP5MC2, EHF, AAMDC, HMGN2P46, THEM6, CCDC28A, RAB4A,
VTI1B, ABCB6, TMEM218, SERF1B, RPUSD1, NOL3, LAMTOR2, CMC4, GPN1, COA4, TCEAL3, BAD, SIVA1, MRPS34, FBXO21, NDUFB8, MTIF3, RPL13, PCBD1, EML4, ELAC1, SHISA4, NDUFA6, ANKRD39, NUDT16L1,
SAYSD1, RPS15, TOP2B, IAH1, C16orf95, SPHK2, RNF128, CHID1, PABIR1, PPP1R35, CNPY2, ARHGAP5-AS1, TSPAN12, PAAF1, WDR83, ANKRD9, RNF181, CCNDBP1, NDUFAB1, SVIP, FAM174B, GLCE, TIMM8A, ABCB7, CUL5,
CHCHD1, SH3BGR, MLLT3, FRG1, GFER, KLHL12, METTL26, GLRB, ALDH16A1, MSI2, BORCS6, SLC27A5, RNF14, CALM1, RNF113A, MPV17L2, P2RY2, TMEM160, TSN, MRPS26, TLCD5, BCL2L12, GNAQ, TRIM13, SSNA1,
CFDP1, FBXO25, FDX2, SUDS3, FBXO4, RFXANK, DBNDD2, AIFM1, TCEAL5, TCEAL6, UQCC5, DCPS, MRPL18, AAGAB, VMA22, PMF1, CLNS1A, POLR2J3, MACIR, NUDT8, HIKESHI, RNASEH2A, CHST9, MCM5, CCL24,
THYN1, NDUFA8, LSM10, PUSL1, RTRAF, HMGN2, MRPL55, RNF7, CSTF1, MSRB2, TRAIP, UBL3, RPL10A, MRPL34, POLR2J4, MAGEH1, MEA1, SNRNP25, SAT2, OSGEP, SF3B5, STRA13, SNX4, ZNF41, ANKMY2,
ASPA, C22orf39, POLE4, BCDIN3D, FXN, LSM3, TST, GLOD4, CABLES1, CMTM8, BABAM1, SNRPD2, PSMB4, EMC3, MPST, ATP6V0E1, MORC4, PELI3, COIL, LOC100507557, KDM3B, ZNHIT1, NANS, ATP6V1E2, ACVR2B,
TMEM203, ARL6IP4, GTF3A, NTPCR, SPSB2, THAP4, PLBD1, RASIP1, MRPL37, HDHD2, NOL12, MPI, PSMG3, LOC100129138, NUDT9, FBXL15, YIPF3, TRMT5, HAUS8, C3orf18, DCAF11, ATRAID, DPH5, NUDT22, CAB39L,
MORF4L1, TMEM42, BRMS1, COX7C, MRPL58, CHCHD7, MRFAP1L1, NET1, SSRP1, TMEM120A, RPS2P45, PRKRA, SNUPN, PTPMT1, PYCR3, ECHDC1, ISCA2, GGCT, ENTPD3, LSM1, BCL7C, TMED3, BSDC1, ITGAE, PXN-AS1,
DPM2, TCEAL4, BRI3BP, CLOCK, C19orf53, SLC61A1, NAT9, BMPR1B, FAM185A, TSFM, CUTC, LOC729887, TMEM129, TIMM29, MEMO1, EMC6, CMTM7, CEACAM21, NUCKS1, MEAF6, MPC2, DERA, MRPL2, MLLT10, GTF3C6

Study: GSE32138
Link: http://www.ncbi.nlm.nih.gov/geo/query/acc.cgi?acc=GSE32138
